Organism: Homo sapiens
Source: Harmonizome dataset Tahoe Therapeutics Tahoe 100M Perturbation Atlas
Set type: drug perturbation
Association: gene-drug perturbation associations by differential expression of gene following drug perturbation
Measurement: gene expression by RNA-seq

Increased expression (100):
NCOA3, FNDC3A, VMP1, HNRNPA2B1, RPL23, CEMIP, EXT1, INTS6, CLTC, RPS6KB1, HIVEP2, LUC7L3, ATP2B1, HNRNPC, SMG1, DUSP16, ARIH1, TBC1D8, HSPA8, ATF6, CSNK1A1, ADARB1, CTNNA1, RCOR1, SGMS1,
TSC22D2, ATP1A4, RAB7A, ALCAM, NFAT5, UBR5, CUL3, PDLIM5, HUWE1, PPP6R3, NEDD4L, SLC38A2, TRIO, VCL, FAM219A, DNAJB6, SPTAN1, RABGEF1, SP100, SPAG9, ZSWIM6, ERRFI1, NAMPT, MYO10, SMURF2,
ABTB2, BAZ1A, USP53, STK4, MYO5B, ATXN1, NABP1, STAT1, PPME1, GRB10, HELZ, SLC7A2, ANKRD11, KMT2E, WWC1, HNRNPH1, USP9X, TRA2B, SMAD3, HNRNPU, GPATCH2L, LHFPL2, YAP1, FNBP1, KRT86,
TRA2A, MYO1B, ADGRG6, PAWR, CELF1, UBR4, USP15, MCL1, KPNA4, MACF1, STXBP4, ANKRD12, SEPTIN9, ASAP1, FMNL2, ACTN1, RPS3, CNOT1, LDHA, WSB1, MYH9, MYO1E, CWC25, NEBL, MBOAT2

Decreased expression (100):
ZMYND8 HMGCS1 IGFBP5 ACACA SCD ACSS2 FTH1 PBX1 LASP1 CCND1 RARRES1 ERBB2 MLLT6 INPP4B IL1RAPL2 FADS2 SHANK2 GAPDH FASN NAALADL2 OSMR RAB6A YWHAB LDLR ZNF652
FDPS DENND1B BCAS1 CATSPERB TMC5 INSIG1 IDI1 NUCKS1 TBC1D5 TMEM41B MUC6 PTMA CEACAM6 CCSER1 TNS3 NIPSNAP2 ABCC3 TPM4 MSMO1 NCOA6 DSTN ZFP36L1 MACC1 S100A9 RAPGEF5
TBL1XR1 TMEM123 PABPC1 KRT19 SERPINB4 DHRSX MMP24OS GPRC5A DHFR DNAH14 SREBF2 MUSK LOC102724023 CALM1 RERE RAB27B ITFG1 EXOC4 NFKBIZ GDPD1 CYP51A1 TMEM165 DYNLRB1 AUTS2 ANK3
SBF2 RESF1 LRBA KAZN RAI14 RBM47 TMSB4X FDFT1 THSD4 FARP1 LRRFIP1 PHF14 PDIA3 ESRP1 MAP4 ACTG1 ELF3 PPDPF GALNT3 ELOVL5 TOB1 SPIDR CHCHD2 GNAS MYADM

Gene set: Fusidic acid_BT-474
Fusidic acid perturbation in BT-474 cell line (Tahoe Therapeutics)
